Set: LJP007 A549 24H-HG-14-8-02-3.33
Species: Homo sapiens
Database: Enrichr library LINCS L1000 Chem Pert
Set type: genes differentially expressed after treatment with a drug or compound
Resource: https://clue.io/

Up-regulated or higher (13):
- AKR1C1 (aldo-keto reductase family 1 member C1)
- AKR1C2 (aldo-keto reductase family 1 member C2)
- CREG1 (cellular repressor of E1A stimulated genes 1)
- ENO2 (enolase 2)
- FCGBP (Fc gamma binding protein)
- HMOX1 (heme oxygenase 1)
- HSP90B1 (heat shock protein 90 beta family member 1)
- MET (MET proto-oncogene, receptor tyrosine kinase)
- NDRG1 (N-myc downstream regulated 1)
- NEFH (neurofilament heavy chain)
- PROS1 (protein S)
- SULT1A1 (sulfotransferase family 1A member 1)
- SULT1C2 (sulfotransferase family 1C member 2)

Down-regulated or lower (8):
- AREG (amphiregulin)
- CHIC2 (cysteine rich hydrophobic domain 2)
- CXCL8 (C-X-C motif chemokine ligand 8)
- MT1E (metallothionein 1E)
- PHLDA1 (pleckstrin homology like domain family A member 1)
- PLPP2 (phospholipid phosphatase 2)
- RGS2 (regulator of G protein signaling 2)
- SPRY2 (sprouty RTK signaling antagonist 2)
